# CPC003 PC3 6H-cccp-10.0

Organism: Homo sapiens
Source: Enrichr library LINCS L1000 Chem Pert
Set type: genes differentially expressed after treatment with a drug or compound
Resource: https://clue.io/

Up-regulated or higher (48):
- TRIM13 (tripartite motif containing 13)
- HTR3A (5-hydroxytryptamine receptor 3A)
- C2CD5 (C2 calcium dependent domain containing 5)
- ASRGL1 (asparaginase and isoaspartyl peptidase 1)
- AP2S1 (adaptor related protein complex 2 subunit sigma 1)
- DYNC2LI1 (dynein cytoplasmic 2 light intermediate chain 1)
- OR2B2 (olfactory receptor family 2 subfamily B member 2)
- APOE (apolipoprotein E)
- RGS9 (regulator of G protein signaling 9)
- COL8A2 (collagen type VIII alpha 2 chain)
- KIF5C (kinesin family member 5C)
- ACOX3 (acyl-CoA oxidase 3, pristanoyl)
- PLXDC1 (plexin domain containing 1)
- HSD17B11 (hydroxysteroid 17-beta dehydrogenase 11)
- GYG2 (glycogenin 2)
- SRC (SRC proto-oncogene, non-receptor tyrosine kinase)
- ADCY2 (adenylate cyclase 2)
- ANP32A (acidic nuclear phosphoprotein 32 family member A)
- CENPN (centromere protein N)
- CBLL1 (Cbl proto-oncogene like 1)
- ATXN3 (ataxin 3)
- MNAT1 (MNAT1 component of CDK activating kinase)
- ADH5 (alcohol dehydrogenase 5 (class III), chi polypeptide)
- NCKAP1 (NCK associated protein 1)
- SNCA (synuclein alpha)
- MLEC (malectin)
- MVB12B (multivesicular body subunit 12B)
- DRD2 (dopamine receptor D2)
- CCL25 (C-C motif chemokine ligand 25)
- SMC1A (structural maintenance of chromosomes 1A)
- PLCE1 (phospholipase C epsilon 1)
- AKAP13 (A-kinase anchoring protein 13)
- CPD (carboxypeptidase D)
- AZGP1P1 (AZGP1 pseudogene 1)
- C5 (complement C5)
- UBE2C (ubiquitin conjugating enzyme E2 C)
- NOS3 (nitric oxide synthase 3)
- BCL2 (BCL2 apoptosis regulator)
- ZWINT (ZW10 interacting kinetochore protein)
- CYP2W1 (cytochrome P450 family 2 subfamily W member 1)
- CSHL1 (chorionic somatomammotropin hormone like 1)
- DBH (dopamine beta-hydroxylase)
- GRID2 (glutamate ionotropic receptor delta type subunit 2)
- MAIP1 (matrix AAA peptidase interacting protein 1)
- FAM149B1 (family with sequence similarity 149 member B1)
- GINS3 (GINS complex subunit 3)
- MCTP1 (multiple C2 and transmembrane domain containing 1)
- ATP11B (ATPase phospholipid transporting 11B (putative))

Down-regulated or lower (26):
- HLTF (helicase like transcription factor)
- ARAP2 (ArfGAP with RhoGAP domain, ankyrin repeat and PH domain 2)
- ADRB2 (adrenoceptor beta 2)
- APOE (apolipoprotein E)
- ADK (adenosine kinase)
- CACNB1 (calcium voltage-gated channel auxiliary subunit beta 1)
- NUS1P3 (NUS1 pseudogene 3)
- PNLIPRP2 (pancreatic lipase related protein 2 (gene/pseudogene))
- MTCL1 (microtubule crosslinking factor 1)
- ANXA2P2 (annexin A2 pseudogene 2)
- CTTN (cortactin)
- DRAM1 (DNA damage regulated autophagy modulator 1)
- ST3GAL6 (ST3 beta-galactoside alpha-2,3-sialyltransferase 6)
- HLA-DRA (major histocompatibility complex, class II, DR alpha)
- NPBWR2 (neuropeptides B and W receptor 2)
- ANXA2P1 (annexin A2 pseudogene 1)
- DCAF6 (DDB1 and CUL4 associated factor 6)
- ELK4 (ETS transcription factor ELK4)
- ARL3 (ARF like GTPase 3)
- RECK (reversion inducing cysteine rich protein with kazal motifs)
- LINC00588 (long independently transcribed non-coding RNA 588)
- CHD3 (chromodomain helicase DNA binding protein 3)
- PMPCA (peptidase, mitochondrial processing subunit alpha)
- RARB (retinoic acid receptor beta)
- NR2F6 (nuclear receptor subfamily 2 group F member 6)
- HLF (HLF transcription factor, PAR bZIP family member)
